Organism: Mus musculus
Source: Enrichr library RNAseq Automatic GEO Signatures Mouse
Set type: genes differentially expressed between conditions of a GEO RNA-seq study

Up-regulated or higher (250):
4930522L14Rik, 5830454E08Rik, 9430025C20Rik, Actb, Adamts19, Agmat, Ahsa2, Amigo2, Ang, Ankrd23, Ankrd54, Ano10, Apol7b, Apold1, Apoo-ps, Arl4a, Asb4, Atad2, Banp, Bcl2l11, Bmp2, Btg2, C2cd4b, Calr, Ccdc125,
Ccdc15, Ccl11, CCL21C, Ccn1, Ccn4, Cd14, Cd163, Cd209b, Cd209g, Cdk5r1, Cdkn1c, Cdo1, Cep350, Cfap61, Chordc1, Chrdl1, Chrdl2, Chst11, Clec2d, Cntn2, Coch, Cox16, Creld2, Ctnnal1, Ctsc,
Cxcl1, Cyp2j13, Cyria, D030056L22Rik, D630039A03Rik, Ddc, Dennd5b, Dlc1, Dnai4, Dnaja1, Dock9, Dok5, Dpysl2, Dusp1, Dusp6, Ednra, Efemp1, Egr1, Elmod2, Enc1, Errfi1, Fam111a, Fam117a, Fam177a, Fam8a1,
Fancb, Fbp2, Fgd5, Fgf11, Fgl1, Fli1, Fos, Foxc1, Foxp1, Frat2, Fxyd3, Gapdh-ps16, Gem, Gm10110, Gm10273, Gm10288, Gm10401, GM11518, Gm14387, Gm14399, GM17420, Gm20708, Gm31520, Gm9385, Gm9522,
GM9747, Gm9923, Gnpnat1, Gprasp2, Gvin4, H3c14, Hcn1, Hpgd, Hsp90aa1, Hspa1a, Hspa1b, Hspa1l, Hspa8, Hspb1, Hspe1, Hsph1, Ier2, Ier5, Igfbp3, Irf2bp2, Irx2, Isyna1, Itga4, Itpr2, Jun,
Junb, Kcnc2, Kcnj2, Kcnj3, Kcnq3, Klf2, Klf4, Klf7, Klhl13, Lrrc32, Ltb4r1, Ly6k, Ly96, Lyz1, Magt1, Manf, Ebf3, Marcks, Mier3, mt-Co3, mt-Nd3, Mterf3, Mtrnr2l7, N4bp2l1, Naa16,
Nanp, Nedd4l, Nfil3, Nfkbiz, Nfya, Nipsnap1, Nle1, Myc, Npc1l1, Nr2f2, Nr4a1, Nr4a2, Nucb2, Nudt4, Odad4, Or51ab3, Ormdl2, Otud1, P4ha1, Palm, Pcna-ps2, Pdia3, Pdia4, Pdzd2, Pdzrn3,
Pigb, Pim1, Pkn3, Plcxd2, Plekhf2, Plk3, Pnrc1, Ppp1r15a, Pramel12, Prmt9, Prpf3, Prss55, Ptges3, Ptgfr, Pgf, Ptgs1, Ptgs2, Ptpru, Pygo1, Rasgrp2, Rdh9, Rec114, Rfx2, Rgs18, Rhbdl3, Zfp36,
Rp1, RP23-234F23.1, RP24-560O24.2, Rpl10, Rpl22l1, Samd9l, Sbk2, Sdf2l1, Sema6a, Serp1, Serpina1b, Serpinh1, Slc13a1, Slc18a2, Slc28a2b, Slc2a13, Sowahc, Spa17, Spock2, Srrt, Stard10, Stard13, Swt1, Syt17, Taf4,
Tafa5, Tasor, Tbx5, Tent5a, Tg, Tgfbr3, Tmem47, Tox, Tppp3, Tpt1, Trabd2b, Txnip, Ubc, Ubxn10, Xpo1, Zbtb40, Zfp157, Zfp217, Zfp36l1, Zfp36l2, Zfp385c, Zfp451, Zfp729a, Zik1

Down-regulated or lower (250):
Tagln Ky Hs3st1 A930018M24Rik Bdh1 Cdh4 Styxl2 Ankrd1 Gm9903 Dgkb Phldb2 Kifc1 Pakap Ntng2 Rps6-ps4 Hhipl1 Pcdhga3 Ppp1ccb Thrsp Traf3 Ntn4 Cpxm2 Helt Tmed2b Lgals3bp
6430571L13Rik Tmem196 D7Ertd443e Sez6l2 Tmprss4 Sntb1 Slc35g1 Gm6863 Erich1 Rps12 Gm9794 Or51e1 Gm13292 Pak3 Sypl2 Hcn2 Ramacl Asf1b Lrrc1 Sec24d Nostrin Tmem267 Gm6505 Agfg2 Gm6741
Atm Colq Adap1 Trim14 Tnfrsf23 Lrrc4 Gm2237 Erf Gm17383 Olfml2a Gm12070 Anxa5 Gzma Zfp366 Nr3c2 Asb18 Skap2 Rorb Cideb Tdrp Kif26b Gm8203 Dph1 Rab40b Traip
Srrm3 Chgb Smim10l2a Scn4b Egf Kctd17 Gnb3 Atcay Marchf3 Ctsk Zfyve28 Nkg7 Paqr7 Tmem116 Gm10052 Gm10118 Ptprn Hgh1 Tmem37 Papln Sms-ps B2m Thtpa Klhdc7a Hr
Gm38393 Nlrc5 Ikzf3 Cpne4 Fxyd6 Naa12 Susd5 H3c7 Gm12258 Ighg2c Igha 3425401B19Rik Sptbn2 Ip6k3 Moap1 Rab31 Gm7666 Ntrk2 Sell Gm15626 Rasgrf2 Cables1 Pah Pola2 Acsl6
Igsf9b Mblac2 Lrp2bp Herc3 Sstr4 Dlgap5 Vat1 Tac1 Scn3b Fzd9 Angptl2 Zxda Vwa7 Abcc1 Gm16589 Zfp687 Tmem273 Gm12537 Slc4a8 Gm10163 Gm4735 Gadd45a Zc3h6 Slc24a1 Gm14391
Prrt2 Pla1a Gm14117 Slc60a1 Klhdc8a Myh11 Epdr1 Csrp1 Anxa11 Gm14434 Ccdc159 Bhlhe41 Gm13736 Arhgap8 Slamf6 Kif24 Gm13835 Zfp790 Rcor2 Cep128 Dct Napepld Gm18537 Eps8l3 Cx3cl1
Gm14292 Trmt61a Fv1 Gvin-ps4 Flvcr2 Nrde2 Itgbl1 Gm45140 Gm6123 Slc10a3 Ptges3-ps Setdb2 Ciart Pstpip1 Arhgap9 Bmp5 Plek2 A1cf Nxpe4 Tmem266 Cela1 Camk2b Rnf152 Ccnd1 Pcdhga2
Ppcs Rragb Rrp12 Dbp Stk40 Scin Sh3rf2 Osbp2 Svep1 Scn4a Acta1 Fmn1 Oaz2-ps Gm9830 Npy4r Gm9761 Cygb Mybpc2 Gm20683 Nes Col8a1 Rps6ka2 S2bpcox16 Oas1c Cirbp
H2-Q6 Ddi2 Rbpj-ps3 Gm7889 Tbx20 GM17661 Pgk1-rs7 Grhpr Lrrc15 Extl1 Prune2 D930048N14Rik Rbm7 Fzd2 Alx4 Rapgef3 Myh9 Ucp3 Gm10340 Poln Rbm3 Gm7293 Ccdc3 Gnb5 Gck

Set: Cardiomyocyte-Specific Tbx20 Overexpression Using GSE72699 1
Study: GSE72699
